Organism: Homo sapiens
Source: Enrichr library LINCS L1000 Chem Pert
Set type: genes differentially expressed after treatment with a drug or compound
Resource: https://clue.io/

Up-regulated or higher (148):
ABCA5, ABCA6, ABR, ACTG1, ADCYAP1, ADH5, ADRA2A, AGO2, AKR1C2, AMACR, AP3S2, APBB2, ARFRP1, ARHGEF3, ARID5B, ARTN, ASMTL, ASRGL1, ATAD2, ATP11B, ATP2A3, ATP2C1, ATPAF2, ATXN10, BAG4,
BCKDK, BCL10, BHLHE40, BLNK, BLOC1S1, C2CD5, C5, CALM1, CARMIL1, CAT, CBLL1, CCDC144A, CCL25, CCR9, CDC20, CDH3, CEP76, CEP83, CFH, CGGBP1, CLDN7, CLEC4A, CLOCK, COL8A2, COQ8B,
CPD, CPS1, CPS1-IT1, CRBN, CRHR1, CYLD, DCAF10, DCLRE1C, DHRS7, DICER1, DLEC1, DMWD, DNMT3L, DPM2, DPYSL3, DTL, DYNC2LI1, EGFR, EHD2, EIF1AX, EIF3A, EIF4E, ELAC2, EPN2, ERAP1,
ERLIN1, ESR1, FAIM, FAM13B, FBXL12, FERRY3, FFAR3, FGA, FGF5, FOXE1, FOXF1, FOXRED2, FSCN1, GABRB3, GARRE1, GCFC2, GDI2, GOLGA2, GREM2, GRID2, GRM8, GUF1, GULP1, H2BC21, HCRTR2,
HDAC1, HDGFL3, HERC6, HESX1, HK1, HLF, HNF4G, HOMER2, HOPX, HS2ST1, HSD17B11, HSP90B1, ITGB5, ITGB6, ITPR1, JADE2, JUN, MAGEB2, MAIP1, MTMR7, PCK2, PCLAF, PLCE1, PLS1, POLE2,
PRKAG2, PROS1, PSMA7, PTK2B, PTPN1, REEP5, RPA2, SMC1A, SMNDC1, SORBS3, SPAG7, SPEN, SSBP2, TLCD3A, TMCO1, TP53BP1, TRIM13, UBQLN2, UNC93B1, VAPB, ZC3H7B, ZNF132, ZNF586

Down-regulated or lower (57):
- CDC25C (cell division cycle 25C)
- DNAJC1 (DnaJ heat shock protein family (Hsp40) member C1)
- TUBB6 (tubulin beta 6 class V)
- CCDC40 (coiled-coil domain 40 molecular ruler complex subunit)
- DCP1A (decapping mRNA 1A)
- EGFR (epidermal growth factor receptor)
- NOTCH1 (notch receptor 1)
- CSTF1 (cleavage stimulation factor subunit 1)
- HLA-DRB6 (major histocompatibility complex, class II, DR beta 6 (pseudogene))
- KLHL22 (kelch like family member 22)
- HFE (homeostatic iron regulator)
- TGM2 (transglutaminase 2)
- ESS2 (ess-2 spliceosome associated protein)
- ANKRA2 (ankyrin repeat family A member 2)
- BCL6 (BCL6 transcription repressor)
- BCKDHB (branched chain keto acid dehydrogenase E1 subunit beta)
- PPID (peptidylprolyl isomerase D)
- NQO1 (NAD(P)H quinone dehydrogenase 1)
- PTPN13 (protein tyrosine phosphatase non-receptor type 13)
- CADM4 (cell adhesion molecule 4)
- CLEC1B (C-type lectin domain family 1 member B)
- DCAF6 (DDB1 and CUL4 associated factor 6)
- COX7C (cytochrome c oxidase subunit 7C)
- CTAGE11P (CTAGE family member 11, pseudogene)
- GMDS (GDP-mannose 4,6-dehydratase)
- B4GALT7 (beta-1,4-galactosyltransferase 7)
- DDX27 (DEAD-box helicase 27)
- ATP6V0A1 (ATPase H+ transporting V0 subunit a1)
- CAP2 (cyclase associated actin cytoskeleton regulatory protein 2)
- DKC1 (dyskerin pseudouridine synthase 1)
- ASAP2 (ArfGAP with SH3 domain, ankyrin repeat and PH domain 2)
- DTNB (dystrobrevin beta)
- CENPC (centromere protein C)
- CRYBB1 (crystallin beta B1)
- CALD1 (caldesmon 1)
- CCHCR1 (coiled-coil alpha-helical rod protein 1)
- CCDC33 (coiled-coil domain containing 33)
- SBSPON (somatomedin B and thrombospondin type 1 domain containing)
- CDS2 (CDP-diacylglycerol synthase 2)
- ATP8B4 (ATPase phospholipid transporting 8B4 (putative))
- ATRX (ATRX chromatin remodeler)
- ZNF287 (zinc finger protein 287)
- MELK (maternal embryonic leucine zipper kinase)
- CLCN7 (Cl-/H+ antiporter 7)
- ASGR1 (asialoglycoprotein receptor 1)
- ALDH9A1 (aldehyde dehydrogenase 9 family member A1)
- CD2BP2 (CD2 cytoplasmic tail binding protein 2)
- ZNF79 (zinc finger protein 79)
- ALDOA (aldolase, fructose-bisphosphate A)
- CAPN9 (calpain 9)
- COPB2 (coat protein complex I subunit beta 2)
- ACAA1 (acetyl-CoA acyltransferase 1)
- AGER (advanced glycosylation end-product specific receptor)
- ZNHIT6 (zinc finger HIT-type containing 6)
- EML3 (EMAP like 3)
- GPR88 (G protein-coupled receptor 88)
- ATP2A3 (ATPase sarcoplasmic/endoplasmic reticulum Ca2+ transporting 3)

Set: CPC006 MCF7 6H-BRD-K25737009-40.0
